Set: LJP007 HA1E 24H-BS-181-10
Species: Homo sapiens
Database: Enrichr library LINCS L1000 Chem Pert
Set type: genes differentially expressed after treatment with a drug or compound
Resource: https://clue.io/

Up-regulated or higher (33):
- PXMP2 (peroxisomal membrane protein 2)
- H2BC12 (H2B clustered histone 12)
- HEBP1 (heme binding protein 1)
- ME1 (malic enzyme 1)
- AKR1C3 (aldo-keto reductase family 1 member C3)
- TCTN1 (tectonic family member 1)
- IFI6 (interferon alpha inducible protein 6)
- H2BC12L (H2B clustered histone 12 like)
- MYO6 (myosin VI)
- BBOX1 (gamma-butyrobetaine hydroxylase 1)
- TEX10 (testis expressed 10)
- BIN1 (bridging integrator 1)
- NETO2 (neuropilin and tolloid like 2)
- SKAP2 (src kinase associated phosphoprotein 2)
- PPP3CA (protein phosphatase 3 catalytic subunit alpha)
- INAVA (innate immunity activator)
- MELK (maternal embryonic leucine zipper kinase)
- ADGRG2 (adhesion G protein-coupled receptor G2)
- GNB5 (G protein subunit beta 5)
- OAS1 (2'-5'-oligoadenylate synthetase 1)
- SPON1 (spondin 1)
- HOXA5 (homeobox A5)
- CD9 (CD9 molecule)
- AKR1C1 (aldo-keto reductase family 1 member C1)
- ARL4C (ARF like GTPase 4C)
- UGCG (UDP-glucose ceramide glucosyltransferase)
- AKR1B1 (aldo-keto reductase family 1 member B)
- ANPEP (alanyl aminopeptidase, membrane)
- TATDN2 (TatD DNase domain containing 2)
- HPGD (15-hydroxyprostaglandin dehydrogenase)
- CDK19 (cyclin dependent kinase 19)
- TFPI2 (tissue factor pathway inhibitor 2)
- AKR1C2 (aldo-keto reductase family 1 member C2)

Down-regulated or lower (54):
GLUL PHGDH HPRT1 IL32 KDELR2 C2CD5 INSIG1 SLC39A14 OXSR1 C1QA MTUS1 RHOB KRT17 KRT14 SAMSN1 SMCO4 COL5A1 FKBP11 BACE2 KLF4 NFKBIA SERPINE1 IGL OLFML2B COL1A1
KDELR3 HLA-DQA1 MYL9 GALNT3 CFD GSTM3 EIF5 POSTN HMGCS1 ASNS TIMM9 TFRC VWF DKK1 SULF1 XBP1 MAN1A1 INHBA TNFAIP3 CFLAR BGN MICAL2 LYZ ANOS1 PYCR1
CALB1 CTSZ DEPTOR MFAP5
